Organism: Homo sapiens
Source: Harmonizome dataset Tahoe Therapeutics Tahoe 100M Perturbation Atlas
Set type: drug perturbation
Association: gene-drug perturbation associations by differential expression of gene following drug perturbation
Measurement: gene expression by RNA-seq

Increased expression (100):
- HSP90B1 (heat shock protein 90 beta family member 1)
- B2M (beta-2-microglobulin)
- MBNL2 (muscleblind like splicing regulator 2)
- EZR (ezrin)
- FOS (Fos proto-oncogene, AP-1 transcription factor subunit)
- HSPA5 (heat shock protein family A (Hsp70) member 5)
- PPP1R15A (protein phosphatase 1 regulatory subunit 15A)
- P4HB (prolyl 4-hydroxylase subunit beta)
- MYH9 (myosin heavy chain 9)
- CALR (calreticulin)
- DNAJC3 (DnaJ heat shock protein family (Hsp40) member C3)
- PDIA3 (protein disulfide isomerase family A member 3)
- GOLGB1 (golgin B1)
- EIF1 (eukaryotic translation initiation factor 1)
- RRBP1 (ribosome binding protein 1)
- P4HA1 (prolyl 4-hydroxylase subunit alpha 1)
- DSPP (dentin sialophosphoprotein)
- NEDD9 (neural precursor cell expressed, developmentally down-regulated 9)
- CANX (calnexin)
- SQSTM1 (sequestosome 1)
- ANXA1 (annexin A1)
- GOLGA4 (golgin A4)
- GFPT1 (glutamine--fructose-6-phosphate transaminase 1)
- PABPC1 (poly(A) binding protein cytoplasmic 1)
- SRRM2 (serine/arginine repetitive matrix 2)
- TTC3 (tetratricopeptide repeat domain 3)
- ADM (adrenomedullin)
- IRF1 (interferon regulatory factor 1)
- SEC31A (SEC31 homolog A, COPII component)
- FOSB (FosB proto-oncogene, AP-1 transcription factor subunit)
- CALU (calumenin)
- LMO7 (LIM domain 7)
- MGAT5 (alpha-1,6-mannosylglycoprotein 6-beta-N-acetylglucosaminyltransferase)
- PIK3C2A (phosphatidylinositol-4-phosphate 3-kinase catalytic subunit type 2 alpha)
- MORF4L2 (mortality factor 4 like 2)
- GOLGA2 (golgin A2)
- PKM (pyruvate kinase M1/2)
- HSP90AB1 (heat shock protein 90 alpha family class B member 1)
- LOC112694756 (uncharaterized LOC112694756)
- HYOU1 (hypoxia up-regulated 1)
- HDLBP (high density lipoprotein binding protein)
- JUN (Jun proto-oncogene, AP-1 transcription factor subunit)
- CXCL8 (C-X-C motif chemokine ligand 8)
- SPTBN1 (spectrin beta, non-erythrocytic 1)
- COG6 (component of oligomeric golgi complex 6)
- SEC61A1 (SEC61 translocon subunit alpha 1)
- PDIA6 (protein disulfide isomerase family A member 6)
- TSC22D1 (TSC22 domain family member 1)
- ERN1 (endoplasmic reticulum to nucleus signaling 1)
- CDHR2 (cadherin related family member 2)
- PACSIN2 (protein kinase C and casein kinase substrate in neurons 2)
- BNIP3L (BCL2 interacting protein 3 like)
- PDXDC1 (pyridoxal dependent decarboxylase domain containing 1)
- DIS3 (DIS3 exosome endoribonuclease and 3'-5' exoribonuclease)
- NFE2L1 (NFE2 like bZIP transcription factor 1)
- MYL6 (myosin light chain 6)
- SF3B1 (splicing factor 3b subunit 1)
- HNRNPA1 (heterogeneous nuclear ribonucleoprotein A1)
- AFF1 (ALF transcription elongation factor 1)
- MXI1 (MAX interactor 1, dimerization protein)
- SUCO (SUN domain containing ossification factor)
- YWHAZ (tyrosine 3-monooxygenase/tryptophan 5-monooxygenase activation protein zeta)
- RBCK1 (RANBP2-type and C3HC4-type zinc finger containing 1)
- PMM2 (phosphomannomutase 2)
- KDM3A (lysine demethylase 3A)
- SFTPA2 (surfactant protein A2)
- ACBD3 (acyl-CoA binding domain containing 3)
- ESYT2 (extended synaptotagmin 2)
- RPL3 (ribosomal protein L3)
- SLC2A1 (solute carrier family 2 member 1)
- TPI1 (triosephosphate isomerase 1)
- EIF2AK3 (eukaryotic translation initiation factor 2 alpha kinase 3)
- TIPARP (TCDD inducible poly(ADP-ribose) polymerase)
- DDIT4 (DNA damage inducible transcript 4)
- PDIA4 (protein disulfide isomerase family A member 4)
- RFX2 (regulatory factor X2)
- SRP54 (signal recognition particle 54)
- UGDH (UDP-glucose 6-dehydrogenase)
- TMF1 (TATA element modulatory factor 1)
- ERRFI1 (ERBB receptor feedback inhibitor 1)
- ENO1 (enolase 1)
- PER2 (period circadian regulator 2)
- COPA (coat protein complex I subunit alpha)
- TSC22D2 (TSC22 domain family member 2)
- BRD2 (bromodomain containing 2)
- TFG (trafficking from ER to golgi regulator)
- FNIP1 (folliculin interacting protein 1)
- NDRG1 (N-myc downstream regulated 1)
- SPTY2D1 (SPT2 chromatin protein domain containing 1)
- WEE1 (WEE1 G2 checkpoint kinase)
- SEC24D (SEC24 homolog D, COPII component)
- BCLAF1 (BCL2 associated transcription factor 1)
- UBR2 (ubiquitin protein ligase E3 component n-recognin 2)
- PPP1CB (protein phosphatase 1 catalytic subunit beta)
- ACIN1 (apoptotic chromatin condensation inducer 1)
- HERPUD1 (homocysteine inducible ER protein with ubiquitin like domain 1)
- TOP2A (DNA topoisomerase II alpha)
- IER2 (immediate early response 2)
- COPB2 (coat protein complex I subunit beta 2)
- GOLGA3 (golgin A3)

Decreased expression (100):
- EPSTI1 (epithelial stromal interaction 1)
- CHST11 (carbohydrate sulfotransferase 11)
- SNTB1 (syntrophin beta 1)
- VCL (vinculin)
- PARP14 (poly(ADP-ribose) polymerase family member 14)
- STAT1 (signal transducer and activator of transcription 1)
- ZMYND8 (zinc finger MYND-type containing 8)
- ARHGAP26 (Rho GTPase activating protein 26)
- STS (steroid sulfatase)
- ERBIN (erbb2 interacting protein)
- PLSCR1 (phospholipid scramblase 1)
- NCKAP5 (NCK associated protein 5)
- RAD51B (RAD51 paralog B)
- C6orf132 (chromosome 6 open reading frame 132)
- CYP3A5 (cytochrome P450 family 3 subfamily A member 5)
- RABGAP1L (RAB GTPase activating protein 1 like)
- MX1 (MX dynamin like GTPase 1)
- GMDS (GDP-mannose 4,6-dehydratase)
- SP100 (SP100 nuclear body protein)
- HCN1 (hyperpolarization activated cyclic nucleotide gated potassium channel 1)
- XAF1 (XIAP associated factor 1)
- ATP11A (ATPase phospholipid transporting 11A)
- SLC12A2 (solute carrier family 12 member 2)
- B4GALT5 (beta-1,4-galactosyltransferase 5)
- NFAT5 (nuclear factor of activated T cells 5)
- PTBP3 (polypyrimidine tract binding protein 3)
- ANKRD10 (ankyrin repeat domain 10)
- SYNE2 (spectrin repeat containing nuclear envelope protein 2)
- TRIO (trio Rho guanine nucleotide exchange factor)
- NAALADL2 (N-acetylated alpha-linked acidic dipeptidase like 2)
- PAN3 (poly(A) specific ribonuclease subunit PAN3)
- LRCH1 (leucine rich repeats and calponin homology domain containing 1)
- NF1 (neurofibromin 1)
- MX2 (MX dynamin like GTPase 2)
- MACC1 (MET transcriptional regulator MACC1)
- RNF213 (ring finger protein 213)
- FOXP1 (forkhead box P1)
- BICRAL (BICRA like chromatin remodeling complex associated protein)
- DDX17 (DEAD-box helicase 17)
- EIF2AK2 (eukaryotic translation initiation factor 2 alpha kinase 2)
- ZBTB20 (zinc finger and BTB domain containing 20)
- ETV6 (ETS variant transcription factor 6)
- PRKCA (protein kinase C alpha)
- PATJ (PATJ crumbs cell polarity complex component)
- TMEM62 (transmembrane protein 62)
- EGLN3 (egl-9 family hypoxia inducible factor 3)
- TPT1 (tumor protein, translationally-controlled 1)
- FMN1 (formin 1)
- DDX60L (DExD/H-box 60 like)
- MSI2 (musashi RNA binding protein 2)
- NPSR1 (neuropeptide S receptor 1)
- STK24 (serine/threonine kinase 24)
- ATP10B (ATPase phospholipid transporting 10B (putative))
- SPATS2L (spermatogenesis associated serine rich 2 like)
- SPATA13 (spermatogenesis associated 13)
- LPP (LIM domain containing preferred translocation partner in lipoma)
- PDE4D (phosphodiesterase 4D)
- RUNX1 (RUNX family transcription factor 1)
- MAP3K5 (mitogen-activated protein kinase kinase kinase 5)
- YAP1 (Yes1 associated transcriptional regulator)
- RNF43 (ring finger protein 43)
- ANXA2 (annexin A2)
- PLCB1 (phospholipase C beta 1)
- ABCA1 (ATP binding cassette subfamily A member 1)
- DGKH (diacylglycerol kinase eta)
- IFIT3 (interferon induced protein with tetratricopeptide repeats 3)
- SSH2 (slingshot protein phosphatase 2)
- SERINC5 (serine incorporator 5)
- BTBD9 (BTB domain containing 9)
- LRBA (LPS responsive beige-like anchor protein)
- N4BP2L2 (NEDD4 binding protein 2 like 2)
- PARP4 (poly(ADP-ribose) polymerase family member 4)
- SMAD3 (SMAD family member 3)
- PCED1B (PC-esterase domain containing 1B)
- CATSPERB (catsper channel auxiliary subunit beta)
- RIGI (RNA sensor RIG-I)
- EXOC4 (exocyst complex component 4)
- SAMD12 (sterile alpha motif domain containing 12)
- NT5C2 (5'-nucleotidase, cytosolic II)
- TNFRSF21 (TNF receptor superfamily member 21)
- ITGA6 (integrin subunit alpha 6)
- PMP22 (peripheral myelin protein 22)
- TBL1XR1 (TBL1X/Y related 1)
- TNS4 (tensin 4)
- LYZ (lysozyme)
- MAML2 (mastermind like transcriptional coactivator 2)
- EXT1 (exostosin glycosyltransferase 1)
- TM4SF1 (transmembrane 4 L six family member 1)
- SMYD3 (SET and MYND domain containing 3)
- DDX60 (DExD/H-box helicase 60)
- NRIP1 (nuclear receptor interacting protein 1)
- GSK3B (glycogen synthase kinase 3 beta)
- PRKG1 (protein kinase cGMP-dependent 1)
- SPIDR (scaffold protein involved in DNA repair)
- PRKCE (protein kinase C epsilon)
- INPP4B (inositol polyphosphate-4-phosphatase type II B)
- NCOA7 (nuclear receptor coactivator 7)
- PERP (p53 apoptosis effector related to PMP22)
- FARP1 (FERM, ARH/RhoGEF and pleckstrin domain protein 1)
- CTNND1 (catenin delta 1)

Gene set: Uridine_COLO 205
Uridine perturbation in COLO 205 cell line (Tahoe Therapeutics)
